CPC006 WSUDLCL2 6H-r406-10.0
Homo sapiens, Enrichr library LINCS L1000 Chem Pert

Set type: genes differentially expressed after treatment with a drug or compound
Resource: https://clue.io/

Up-regulated or higher (45):
AIF1, CCND2, ARHGEF3, ZNF821, QKI, DDX60, CCZ1, DUSP7, GCAT, ADIPOR2, ACSL5, BID, CUL9, ARID5B, ADSL, RHOV, ASAP2, NUCB2, CAST, IER3, ARFRP1, ACTL6B, PKIG, TRAPPC3, CAPN1,
WASHC3, HCCS, ANGPT2, ITM2B, ACOX3, ALDH6A1, FBXW10B, HDC, CALU, EPHX2, ALDOC, CLCA2, PODNL1, CCDC92, CERS4, SNX27, ASCC3, GRM1, OXCT1, NUP188

Down-regulated or lower (100):
- ABLIM1 (actin binding LIM protein 1)
- ACRV1 (acrosomal vesicle protein 1)
- ADAMTS8 (ADAM metallopeptidase with thrombospondin type 1 motif 8)
- ADRB2 (adrenoceptor beta 2)
- AGFG1 (ArfGAP with FG repeats 1)
- AGL (amylo-alpha-1,6-glucosidase and 4-alpha-glucanotransferase)
- AHSG (alpha 2-HS glycoprotein)
- ANKRA2 (ankyrin repeat family A member 2)
- ANXA2P1 (annexin A2 pseudogene 1)
- ANXA2P2 (annexin A2 pseudogene 2)
- AOAH (acyloxyacyl hydrolase)
- APEH (acylaminoacyl-peptide hydrolase)
- ARHGAP19 (Rho GTPase activating protein 19)
- ARHGAP35 (Rho GTPase activating protein 35)
- ATG12 (autophagy related 12)
- BATF (basic leucine zipper ATF-like transcription factor)
- BBIP1 (BBSome interacting protein 1)
- BSPRY (B-box and SPRY domain containing)
- CACFD1 (calcium channel flower domain containing 1)
- CACYBP (calcyclin binding protein)
- CCL17 (C-C motif chemokine ligand 17)
- CCR1 (C-C motif chemokine receptor 1)
- CDC42SE1 (CDC42 small effector 1)
- CDK7 (cyclin dependent kinase 7)
- CLEC7A (C-type lectin domain containing 7A)
- COCH (cochlin)
- COPS8 (COP9 signalosome subunit 8)
- CPA2 (carboxypeptidase A2)
- CPOX (coproporphyrinogen oxidase)
- CRTC3 (CREB regulated transcription coactivator 3)
- CRY2 (cryptochrome circadian regulator 2)
- CTNNAL1 (catenin alpha like 1)
- CTSE (cathepsin E)
- DICER1 (dicer 1, ribonuclease III)
- DLD (dihydrolipoamide dehydrogenase)
- DPF2 (double PHD fingers 2)
- DSG2 (desmoglein 2)
- DSN1 (DSN1 component of MIS12 kinetochore complex)
- DTNA (dystrobrevin alpha)
- DVL1 (dishevelled segment polarity protein 1)
- EBLN2 (endogenous Bornavirus like nucleoprotein 2)
- EIF5A (eukaryotic translation initiation factor 5A)
- EPB41L1 (erythrocyte membrane protein band 4.1 like 1)
- EPHA3 (EPH receptor A3)
- FAM149B1 (family with sequence similarity 149 member B1)
- FAM153A (family with sequence similarity 153 member A)
- FBXO24 (F-box protein 24)
- FN1 (fibronectin 1)
- FOXM1 (forkhead box M1)
- GAR1 (GAR1 ribonucleoprotein)
- GHRHR (growth hormone releasing hormone receptor)
- GPR22 (G protein-coupled receptor 22)
- GSTM2 (glutathione S-transferase mu 2)
- GZMB (granzyme B)
- H2BC8 (H2B clustered histone 8)
- HDAC6 (histone deacetylase 6)
- HEMK1 (HemK methyltransferase 1, mitochondrial release factors N(5)-glutamine)
- HS3ST1 (heparan sulfate-glucosamine 3-sulfotransferase 1)
- IGHM (immunoglobulin heavy constant mu)
- IL13RA1 (interleukin 13 receptor subunit alpha 1)
- IL16 (interleukin 16)
- IL27RA (interleukin 27 receptor subunit alpha)
- INO80B (INO80 complex subunit B)
- INSL6 (insulin like 6)
- ITGA2 (integrin subunit alpha 2)
- ITGB3 (integrin subunit beta 3)
- ITGB5 (integrin subunit beta 5)
- KAZALD1 (Kazal type serine peptidase inhibitor domain 1)
- KCNK15 (potassium two pore domain channel subfamily K member 15)
- KERA (keratocan)
- LBP (lipopolysaccharide binding protein)
- LDLRAP1 (low density lipoprotein receptor adaptor protein 1)
- LILRB2 (leukocyte immunoglobulin like receptor B2)
- LRP3 (LDL receptor related protein 3)
- MAU2 (MAU2 sister chromatid cohesion factor)
- MRPS2 (mitochondrial ribosomal protein S2)
- NAP1L1 (nucleosome assembly protein 1 like 1)
- NAXD (NAD(P)HX dehydratase)
- NPR2 (natriuretic peptide receptor 2)
- NREP (neuronal regeneration related protein)
- NRP1 (neuropilin 1)
- OCM2 (oncomodulin 2)
- PHAF1 (phagophore assembly factor 1)
- PIK3C3 (phosphatidylinositol 3-kinase catalytic subunit type 3)
- PLEKHH3 (pleckstrin homology, MyTH4 and FERM domain containing H3)
- PPWD1 (peptidylprolyl isomerase domain and WD repeat containing 1)
- PRKACA (protein kinase cAMP-activated catalytic subunit alpha)
- PRLH (prolactin releasing hormone)
- RAB11FIP2 (RAB11 family interacting protein 2)
- RABEPK (Rab9 effector protein with kelch motifs)
- RBKS (ribokinase)
- REEP5 (receptor accessory protein 5)
- RETREG2 (reticulophagy regulator family member 2)
- SESN1 (sestrin 1)
- SFN (stratifin)
- SPEN (spen family transcriptional repressor)
- UCP3 (uncoupling protein 3)
- UTP25 (UTP25 small subunit processome component)
- ZNF148 (zinc finger protein 148)
- ZWILCH (zwilch kinetochore protein)
